Organism: Homo sapiens
Source: Enrichr library LINCS L1000 Chem Pert Consensus Sigs
Set type: genes differentially expressed after treatment with a drug or compound
Resource: https://maayanlab.cloud/sigcom-lincs/#/Download

Up-regulated or higher (247):
MAGEA12, PMP22, STATH, PDGFC, MYH11, AGTR1, SELE, MEIS1, SAP30, CADM1, TOX3, ROBO1, IDH1, CPB1, ANOS1, OLFM4, PBK, CPE, CEACAM6, PBX1, NREP, RELB, SERPINA1, CCL20, HMGB3,
ARNT2, PIMREG, NEO1, USP9Y, MYBL1, SH3BGRL, KIF14, NR4A2, OIP5, SVIL, ALDH6A1, ADAM10, BAZ2B, DNMT3A, ASB9, CRYM, PPFIA1, SCNN1A, RRAD, SLC7A7, KAT2B, FXYD3, CFD, JAG1, FEZ1,
THAP12, CXCL2, CD69, PRC1, ACKR3, KYNU, ARMCX6, SPAG5, AQP3, NIPSNAP2, FGF13, GPR65, CXCL8, IFI44L, SYT11, IL1RN, COCH, BNIP3L, DMBT1, ENO2, BIRC3, SERPINA5, PRAME, ARPP19, TREM1,
PHC1, COL15A1, CHRDL1, DIAPH2, EBAG9, ERBB4, CFB, PLCB1, CES1, MCTP2, SCGB1D2, SNAP25, GMPR, HNMT, IL6, CHMP4A, CCNB1, LYST, KIF20A, TKTL1, CARMIL1, CKB, RBL2, KRT19, IL18RAP,
CD40, DAPK1, ATP8A1, XCL1, CXCL5, PPM1H, TGFBR3, GEM, ODAM, CXCL10, MAGEA3, TCF12, NELL2, MYCN, IDE, WFDC1, TOP2A, EYA1, KDM5D, GAS1, GPR171, CDCA3, PIP4K2A, APOA1, WFDC2,
TRIM24, LGR5, RTN1, EIF1AY, CEACAM1, SORBS1, ADCY1, TPD52L1, FANCI, IL13RA2, LMO4, SPP1, ASPM, HMGB2, SYT1, LEF1, CDKN2C, DEFA5, PSRC1, GLA, RPS6KA5, FLNA, TMEM135, PSME4, SLC2A3,
ADAMTS3, PRR4, NPY, MEIS2, SLC6A8, DMXL2, APOBEC3G, MYLK, BTG3, PDZRN3, MT1M, GCH1, CDC25C, RAD51AP1, HLA-F, CCNA2, ZNF232, RASGRP1, INTS8, IKZF1, QKI, PRKACB, HMG20B, DPYSL2, SCD,
PGAM1, ENPP2, UCP2, PDE10A, MAMLD1, CCND2, PENK, ADIPOR2, SORT1, PHLDA1, DAAM2, NUSAP1, RAD21, COL4A5, ETNPPL, CXADR, ADGRG1, SERPINA3, RHOBTB3, PNISR, ALOX5AP, DDX3Y, BCL2A1, EGFL6, PPP3CB,
PAPSS1, PDE4B, MMP12, ITK, CKM, SULT2A1, BCHE, GPM6B, PLEKHB1, LAPTM4B, SDCBP, PKM, LCP2, POSTN, RPS4Y1, ID2, CST3, CXCL3, FABP6, CXCR4, MAGEA4, CXCL1, TMSB15A, TRIB2, CCL4,
F8, CCL5, WWOX, IVNS1ABP, STAT4, SNX10, VCAN, MAL, CSTA, JARID2, CD83, C2CD5, TMEM35A, SLC39A6, WIF1, MAGEA6, ADGRL2, ADH1B, BST2, UPF3A, GREM1, TMEFF1

Down-regulated or lower (247):
ABHD6, ABLIM1, ACAD8, ACSF2, ACTN4, ADA, ADAM28, ADM, AHNAK2, AKAP12, AKR7A3, AMIGO2, ANKRD27, ANO10, ANXA1, AREG, ARPC5L, ASNS, ASS1, ATP5MC1, ATP6V1D, AXL, BBOX1, BGN, BHLHE41,
BIK, BLNK, BLVRB, BOP1, CA12, CALCOCO2, CANT1, CASKIN2, CASP2, CASP3, CCN1, CCN2, CD151, CDR2L, CDS1, CERS6, CFH, CGA, CHAC1, CIAO3, CILP, CLDN4, CLIC5, CLTB, CMPK1,
COPS6, COTL1, COX6B1, CXCL14, DDT, DHDDS, DLD, DNTT, DOCK9, DSE, DUSP5, ECSIT, EEF1D, EIF2S3, EIF5A, ELOVL1, EMX2, EPHA2, EPS8L2, ESR1, EXPH5, EZR, F2RL1, FAM3C, FBN2,
FGFR1, FHL2, FILIP1L, FJX1, FOSL1, FSTL1, FXYD5, GAL, GAS2L1, GATM, GCNT3, GLB1L2, GNG12, GPI, GPR137B, GRPEL1, GSTP1, HACL2, HHEX, HMGCS1, HMGCS2, HMOX1, HRAS, IER2, IFRD2,
IGFBP3, IMPA2, INHBB, ITGA6, JPT1, KLF6, KRT18, L1CAM, LAMA3, LAMB1, LAP3, LAT2, LCP1, LETM1, LGALS4, LIMA1, LMO2, LRRC15, LRRC59, MALL, MAP7D1, MBOAT7, MBP, MCL1, ME1,
MEF2C, MET, MFAP5, MGLL, MICAL2, MICALL1, MMP9, MRPL58, MRPS12, MRPS2, MRPS7, MTCL1, MYC, NAT9, NCK1, NEFM, NNMT, NPDC1, NPTX2, NRN1, NT5E, NUP85, OXA1L, OXTR, PADI2,
PALLD, PDGFA, PEBP1, PGRMC2, PLAAT3, PLS3, PODXL, POLR1D, POLR2I, POP7, POU2AF1, PPRC1, PRRG1, PRSS3, PTPRE, PUF60, PVALB, QPCT, RAB11FIP2, RALBP1, RAMP1, RBP1, RCN1, REXO2, RGS10,
RHCG, RND3, RRBP1, RUNX1, SAP18, SC5D, SDC1, SEL1L3, SELENOP, SELL, SERPINB4, SERPINE1, SERPING1, SFRP4, SH3GLB2, SIRT3, SLC20A1, SLC26A3, SLC38A1, SLC46A3, SLC4A4, SLIRP, SLIT2, SMAGP, SMC1A,
SORD, SOWAHC, SPAG16, SPINK2, SPON2, SRPX2, SSR3, STT3A, TACC1, TAGLN, TBCB, TCFL5, TFAP2C, TFPI, TFR2, TGFB1I1, THBS2, THBS4, TIMM13, TIMM22, TIMM9, TLE2, TM9SF3, TMEM147, TMEM204,
TNFRSF12A, TPD52, TPM1, TRAPPC2, TRAPPC3, TRMT1, TSPAN5, TTC39A, TUBA4A, TUBB4B, TUFT1, TXN, TXNDC9, UBE2S, UPK1A, VAMP5, VCL, VDAC1, VDR, WEE1, ZMAT3, ZYX

Set: L-25
